Gene set: CPC013 HCC515 6H-BRD-K11663430-10.0
Species: Homo sapiens
Database: Enrichr library LINCS L1000 Chem Pert
Set type: genes differentially expressed after treatment with a drug or compound
Resource: https://clue.io/

Up-regulated or higher (79):
- IL6ST (interleukin 6 cytokine family signal transducer)
- CEACAM3 (CEA cell adhesion molecule 3)
- AKIRIN2-AS1
- ADAR (adenosine deaminase RNA specific)
- IGFBP2 (insulin like growth factor binding protein 2)
- DAG1 (dystroglycan 1)
- CAPZB (capping actin protein of muscle Z-line subunit beta)
- MELK (maternal embryonic leucine zipper kinase)
- POU4F2 (POU class 4 homeobox 2)
- RNH1 (ribonuclease/angiogenin inhibitor 1)
- CPNE6 (copine 6)
- CCR1 (C-C motif chemokine receptor 1)
- ARHGEF18 (Rho/Rac guanine nucleotide exchange factor 18)
- RADX (RPA1 related single stranded DNA binding protein, X-linked)
- IGHM (immunoglobulin heavy constant mu)
- CYP3A43 (cytochrome P450 family 3 subfamily A member 43)
- RENBP (renin binding protein)
- DOCK9 (dedicator of cytokinesis 9)
- GADD45A (growth arrest and DNA damage inducible alpha)
- DPY19L4 (dpy-19 like 4)
- POLDIP2 (DNA polymerase delta interacting protein 2)
- CYP2A6 (cytochrome P450 family 2 subfamily A member 6)
- CDK17 (cyclin dependent kinase 17)
- FAM182B (family with sequence similarity 182 member B)
- CCND1 (cyclin D1)
- ARID4B (AT-rich interaction domain 4B)
- PEBP1 (phosphatidylethanolamine binding protein 1)
- INF2 (inverted formin 2)
- MTMR7 (myotubularin related protein 7)
- CRK (CRK proto-oncogene, adaptor protein)
- DHRS12 (dehydrogenase/reductase 12)
- DRP2 (dystrophin related protein 2)
- DYRK1B (dual specificity tyrosine phosphorylation regulated kinase 1B)
- GNAI2 (G protein subunit alpha i2)
- ST6GAL1 (ST6 beta-galactoside alpha-2,6-sialyltransferase 1)
- CACNB1 (calcium voltage-gated channel auxiliary subunit beta 1)
- MAP2K2 (mitogen-activated protein kinase kinase 2)
- HSPH1 (heat shock protein family H (Hsp110) member 1)
- PDIA6 (protein disulfide isomerase family A member 6)
- CLINT1 (clathrin interactor 1)
- AURKAIP1 (aurora kinase A interacting protein 1)
- CRISP3 (cysteine rich secretory protein 3)
- TCEA2 (transcription elongation factor A2)
- MLLT11 (MLLT11 transcription factor 7 cofactor)
- YWHAE (tyrosine 3-monooxygenase/tryptophan 5-monooxygenase activation protein epsilon)
- DPY19L2P2 (DPY19L2 pseudogene 2)
- PAIP1 (poly(A) binding protein interacting protein 1)
- EIF2B3 (eukaryotic translation initiation factor 2B subunit gamma)
- C1orf35 (chromosome 1 open reading frame 35)
- ZNF586 (zinc finger protein 586)
- EXOG (exo/endonuclease G)
- ALDH7A1 (aldehyde dehydrogenase 7 family member A1)
- CHRDL1 (chordin like 1)
- MAN2B1 (mannosidase alpha class 2B member 1)
- NPRL3 (NPR3 like, GATOR1 complex subunit)
- BCAP29 (B cell receptor associated protein 29)
- CASQ2 (calsequestrin 2)
- NCR3 (natural cytotoxicity triggering receptor 3)
- DST (dystonin)
- CBFA2T2 (CBFA2/RUNX1 partner transcriptional co-repressor 2)
- PPIG (peptidylprolyl isomerase G)
- APBA1 (amyloid beta precursor protein binding family A member 1)
- CCNA2 (cyclin A2)
- ADAMTS2 (ADAM metallopeptidase with thrombospondin type 1 motif 2)
- ATG3 (autophagy related 3)
- NAXD (NAD(P)HX dehydratase)
- RPL39L (ribosomal protein L39 like)
- PRSS23 (serine protease 23)
- C9orf40 (chromosome 9 open reading frame 40)
- HTR1B (5-hydroxytryptamine receptor 1B)
- EXT1 (exostosin glycosyltransferase 1)
- IGFBP1 (insulin like growth factor binding protein 1)
- VCAM1 (vascular cell adhesion molecule 1)
- CAPNS1 (calpain small subunit 1)
- ARL4C (ARF like GTPase 4C)
- AMDHD2 (amidohydrolase domain containing 2)
- HTR5A (5-hydroxytryptamine receptor 5A)
- GNB5 (G protein subunit beta 5)
- COPS8 (COP9 signalosome subunit 8)

Down-regulated or lower (92):
AAK1, ABCC6, ABHD5, ABHD6, ADGRE3, AGER, AK2, ALDH4A1, ANK1, AP2S1, APC2, ATAD3A, ATF7IP2, ATP2B2, ATP6V0C, ATP6V1C1, B4GALNT1, BAHCC1, BCKDK, BCL10, BMP4, BMP7, BOP1, BTBD8, CALU,
CCDC121, CD46, CEP43, CHMP1B, CISD1, CLCNKB, CLN5, CMKLR1, CNOT4, CNPY2, COLQ, CRIM1, DCAF8, DDX3X, DMAC2L, DNTTIP2, EI24, EIF3M, EIF4G1, ELAVL1, ELK4, ELOVL6, EPB41L1, EPHA3, FKBP1A,
FKBP4, FNDC4, FOXF1, GAPDH, GDI2, GM2A, GNL2, GPATCH1, H2BC4, H3C8, HAX1, HBB, HEMK1, IFNAR1, IL15, ITM2B, JMJD6, KCND3, KLC2, LSM14A, MARS1, MDN1, NOX4, NPEPL1, NPR2,
ODR4, OLFML2B, OR2W1, OR7C1, P4HA2, PCM1, PKLR, RPA1, RREB1, SPICE1, SPTAN1, SUB1, SZRD1, TGM2, TMEM63A, TRPM3, TSPAN3
